# Selinexor _A-172

Organism: Homo sapiens
Source: Harmonizome dataset Tahoe Therapeutics Tahoe 100M Perturbation Atlas
Set type: drug perturbation
Association: gene-drug perturbation associations by differential expression of gene following drug perturbation
Measurement: gene expression by RNA-seq

Selinexor perturbation in A-172 cell line (Tahoe Therapeutics)

Increased expression (100):
COL5A1, COL3A1, AHNAK, MDM2, THBS2, COL5A2, SEPTIN9, IGFN1, XPO1, HSP90B1, SPTBN1, MYH9, NFE2L1, APP, SLC39A11, EIF4G2, TRIO, CANX, CRIM1, SPTAN1, RHOBTB3, PRKAG2, RND3, DST, ABL2,
HDAC9, VMP1, PODXL, MYOF, CTSB, MACF1, FBN1, AHNAK2, HS3ST3A1, OGA, ABCA1, POLR2A, LOX, IQGAP1, FLNA, PCLO, ANXA2, FSTL1, LOXL2, INPP4B, KLF7, HSPA5, UAP1, PSG4, YWHAG,
ARRDC3, LAMC1, NEK7, GPCPD1, IGF2R, ZC3H11A, COL4A2, AP3B1, PCCA, SLC44A2, COL4A1, AFF4, TOR1AIP2, GULP1, FUS, TMSB4X, EEF1A1, YWHAE, PPP1R15A, HNRNPA2B1, DYNC1H1, ZNF217, EIF3A, ARL6IP1, CAVIN1,
PLOD2, TRAM2, SLC5A3, FBXL7, ANXA1, LMO7, OR51B5, STAT3, SFXN3, TM4SF19, CEP112, EEF2, FAT1, CAMSAP2, TNFRSF10B, NPM1, RNF150, CDH13, PFKP, SLFN5, EIF4H, CPEB4, HNRNPU, E2F7, LOC105378220

Decreased expression (100):
TMSB10, MT2A, VIM, SPARC, GAPDH, SERPINE1, IGFBP3, AKAP12, DLG1, ZFP36L1, NDRG1, S100A10, CSTB, MT1X, MARCKS, PLAT, S100A6, LMNA, GPC6, IFITM3, DIRAS3, HLA-B, IFITM1, AKT3, TPT1,
LRRFIP1, CD44, IFIT2, HIVEP3, RPS19, ISG15, PTMA, MX2, AUTS2, RSF1, DHRSX, PRSS23, PFN1, SBF2, NAV1, ANKRD12, RPL28, RPL37A, RPS6, RPL35A, UGCG, SUCNR1, S100A11, B2M, SEC61G,
PRRC2C, SOX9, DEPP1, MYADM, S100A4, SERPINE2, RPS8, KMT2C, RPL23, SMIM44, IFI6, SDK1, IGF2BP2, SETD5, ARL4C, ITGA5, IFIT3, HILPDA, LOC102724023, P4HB, VCL, RPS14, LY6E, FNDC3B, POTEF,
CALM1, SP100, ENO2, GNAI2, GOLGA4, ACBD3, RPS13, RBM25, MRPS6, RPL34, TUBB4B, LGALS1, UBC, PSD3, BRWD1, RRBP1, CMIP, RPL9, VDAC1, DDIT4, RPL36, FLT1, SH3BGRL3, ADM, GPBP1
